Organism: Homo sapiens
Source: Enrichr library LINCS L1000 Chem Pert
Set type: genes differentially expressed after treatment with a drug or compound
Resource: https://clue.io/

Up-regulated or higher (212):
COL11A1, CPS1, PTN, NBL1, TTC3, DNAJC6, GCLC, GADD45B, IFI27, FOSL2, H1-2, PLA2G7, PDLIM5, LAPTM4B, CTTN, SPATA20, ZNF394, CFB, SIK1, CXCL2, H2BC12, SDF4, ABHD14A, NFKBIA, AMFR,
FOXN3, BAG1, TMED10, AKR1C3, TMEM147, H2BC9, CST3, TPP1, ZNF331, EPB41L3, NDUFB2, GUSB, AKR1C1, NR1D2, AGT, SMYD3, BHLHE40, APLP2, RELN, TNFAIP3, CXCL8, LHFPL6, MED13L, RETREG1, PTGS1,
CTSD, IFI44, ADO, DYRK2, TGFBI, DST, IL1RN, CES1, XAF1, IGFBP2, BEX1, NR4A1, PTGER4, MAN2B1, METRN, ANKRD10, SHOX2, COLEC12, ASPN, OLFM4, DUSP10, KDELR1, ZBTB43, AP2S1, SERPINF1,
GFUS, TICAM1, EGFL6, CH25H, PROS1, TPGS2, PPP1R15A, CCL4, SFRP4, ANXA1, TUFM, TSPAN3, KIAA0485, HLA-DRB1, RGS1, PTPRD, FOLR1, BHLHE41, LAMP2, SLC25A5, CCDC85B, ZNF551, SCPEP1, LAMP1, H2AC6,
TMEM14B, NR4A2, GPNMB, ZNF264, SSR4, MAFB, FASTKD5, HBEGF, PLD3, IFI6, H2BC7, SF1, MXRA5, UQCRQ, CCL20, IFI44L, S100A1, NDUFA3, EGR2, LRPAP1, AKR7A2, EMP3, PABPC4, ANPEP, TWIST1,
FOSB, GPX1, RPL36, HLA-DQA1, EPHX1, COL4A5, HEXB, CCN2, CREG1, GNAI2, S100A2, ADH1B, JUND, AQP1, LGR5, AHCY, TSPO, VARS1, SPCS1, ID1, FBP1, LGALS3, BSCL2, ESR1, EIF5A,
TYROBP, ZFP36L2, COX8A, ITGB5, JUNB, AP2M1, TUSC3, QDPR, IRS2, NME4, HLA-DPB1, HACD1, SCP2, DCN, GPX3, GPATCH8, RAI2, KYNU, TRIM36, AKR1C2, SLC39A6, CDK5R1, RTN1, PIK3R1, ADIRF,
TMT1A, HLA-DPA1, SFN, ZFPM2, GLT8D2, SLC26A2, CLU, CYBB, TSPAN7, CDC42, GBP1, FLNA, ATP5F1D, FCER1G, NUCB1, TMEM59, SCG2, PIGT, SLC75A1, FMO2, SERPINA3, CYP4B1, DNPH1, LY6E, PTPRC,
SDC2, TGM2, UBE2M, F3, TIMP3, MT1E, SRGN, STT3A, TENT5A, NDUFA1, H2BC5, GPC4

Down-regulated or lower (127):
- ADGRG2 (adhesion G protein-coupled receptor G2)
- AMIGO2 (adhesion molecule with Ig like domain 2)
- APOBEC3B (apolipoprotein B mRNA editing enzyme catalytic subunit 3B)
- ARHGEF12 (Rho guanine nucleotide exchange factor 12)
- ASF1A (anti-silencing function 1A histone chaperone)
- ATP1B1 (ATPase Na+/K+ transporting subunit beta 1)
- ATP2A3 (ATPase sarcoplasmic/endoplasmic reticulum Ca2+ transporting 3)
- AUTS2 (activator of transcription and developmental regulator AUTS2)
- BCL2A1 (BCL2 related protein A1)
- CA12 (carbonic anhydrase 12)
- CASP7 (caspase 7)
- CCNA2 (cyclin A2)
- CCNB2 (cyclin B2)
- CCNC (cyclin C)
- CCNG2 (cyclin G2)
- CD24 (CD24 molecule)
- CD55 (CD55 molecule (Cromer blood group))
- CD79A (CD79a molecule)
- CD79B (CD79b molecule)
- CDC20 (cell division cycle 20)
- CDC25B (cell division cycle 25B)
- CDCA4 (cell division cycle associated 4)
- CDK1 (cyclin dependent kinase 1)
- CEACAM1 (CEA cell adhesion molecule 1)
- CEACAM5 (CEA cell adhesion molecule 5)
- CENPU (centromere protein U)
- CHORDC1 (cysteine and histidine rich domain containing 1)
- DARS1 (aspartyl-tRNA synthetase 1)
- DCK (deoxycytidine kinase)
- DCPH1 (damage control phosphatase 1)
- DLK1 (delta like non-canonical Notch ligand 1)
- EIF1AX (eukaryotic translation initiation factor 1A X-linked)
- EIF3M (eukaryotic translation initiation factor 3 subunit M)
- EIF5 (eukaryotic translation initiation factor 5)
- EZH2 (enhancer of zeste 2 polycomb repressive complex 2 subunit)
- F2RL1 (F2R like trypsin receptor 1)
- FANCL (FA complementation group L)
- FERMT1 (FERM domain containing kindlin 1)
- FOSL1 (FOS like 1, AP-1 transcription factor subunit)
- GINS2 (GINS complex subunit 2)
- GLRX (glutaredoxin)
- H4C3 (H4 clustered histone 3)
- HMGB2 (high mobility group box 2)
- HOPX (HOP homeobox)
- HSPA8 (heat shock protein family A (Hsp70) member 8)
- HSPH1 (heat shock protein family H (Hsp110) member 1)
- IGHM (immunoglobulin heavy constant mu)
- IL1R2 (interleukin 1 receptor type 2)
- ISG20 (interferon stimulated exonuclease gene 20)
- ITGA6 (integrin subunit alpha 6)
- IVNS1ABP (influenza virus NS1A binding protein)
- JCHAIN (joining chain of multimeric IgA and IgM)
- KIT (KIT proto-oncogene, receptor tyrosine kinase)
- KRT1 (keratin 1)
- LMNB1 (lamin B1)
- LTF (lactotransferrin)
- MALL (mal, T cell differentiation protein like)
- MAP4K4 (mitogen-activated protein kinase kinase kinase kinase 4)
- MCM6 (minichromosome maintenance complex component 6)
- MKNK2 (MAPK interacting serine/threonine kinase 2)
- MREG (melanoregulin)
- MS4A1 (membrane spanning 4-domains A1)
- MSH2 (mutS homolog 2)
- MUC5B (mucin 5B, oligomeric mucus/gel-forming)
- MZB1 (marginal zone B and B1 cell specific protein)
- NARF (nuclear prelamin A recognition factor)
- NEK7 (NIMA related kinase 7)
- NES (nestin)
- NMI (N-myc and STAT interactor)
- NPTX1 (neuronal pentraxin 1)
- OSBPL2 (oxysterol binding protein like 2)
- PCNA (proliferating cell nuclear antigen)
- PDCD10 (programmed cell death 10)
- PI3 (peptidase inhibitor 3)
- PIK3C2B (phosphatidylinositol-4-phosphate 3-kinase catalytic subunit type 2 beta)
- PKP1 (plakophilin 1)
- PLAAT3 (phospholipase A and acyltransferase 3)
- PLPP3 (phospholipid phosphatase 3)
- PNP (purine nucleoside phosphorylase)
- POLE2 (DNA polymerase epsilon 2, accessory subunit)
- POU2AF1 (POU class 2 homeobox associating factor 1)
- PSMG1 (proteasome assembly chaperone 1)
- PTPN12 (protein tyrosine phosphatase non-receptor type 12)
- PUDP (pseudouridine 5'-phosphatase)
- RAD23B (RAD23 nucleotide excision repair protein B)
- RAN (RAN, member RAS oncogene family)
- RASA1 (RAS p21 protein activator 1)
- RBBP4 (RB binding protein 4, chromatin remodeling factor)
- RBPJ (recombination signal binding protein for immunoglobulin kappa J region)
- RFC3 (replication factor C subunit 3)
- RFTN1 (raftlin, lipid raft linker 1)
- RGS13 (regulator of G protein signaling 13)
- RIPOR2 (RHO family interacting cell polarization regulator 2)
- RPL37A (ribosomal protein L37a)
- RRAS2 (RAS related 2)
- RRM2 (ribonucleotide reductase regulatory subunit M2)
- S100A7 (S100 calcium binding protein A7)
- SACM1L (SAC1 like phosphatidylinositide phosphatase)
- SCEL (sciellin)
- SEMA4C (semaphorin 4C)
- SLC12A2 (solute carrier family 12 member 2)
- SLC16A3 (solute carrier family 16 member 3)
- SLC2A10 (solute carrier family 2 member 10)
- SLC35F2 (solute carrier family 35 member F2)
- SLCO4A1 (solute carrier organic anion transporter family member 4A1)
- SLN (sarcolipin)
- SORL1 (sortilin related receptor 1)
- SPDEF (SAM pointed domain containing ETS transcription factor)
- SRSF1 (serine and arginine rich splicing factor 1)
- STX7 (syntaxin 7)
- SUV39H1 (SUV39H1 histone lysine methyltransferase)
- SWAP70 (switching B cell complex subunit SWAP70)
- SYPL1 (synaptophysin like 1)
- TGDS (TDP-glucose 4,6-dehydratase)
- TIA1 (TIA1 cytotoxic granule associated RNA binding protein)
- TIMM9 (translocase of inner mitochondrial membrane 9)
- TNIP1 (TNFAIP3 interacting protein 1)
- TRAF5 (TNF receptor associated factor 5)
- TYMS (thymidylate synthetase)
- UBE2C (ubiquitin conjugating enzyme E2 C)
- UGP2 (UDP-glucose pyrophosphorylase 2)
- UPP1 (uridine phosphorylase 1)
- VCAN (versican)
- VRK1 (VRK serine/threonine kinase 1)
- XPO1 (exportin 1)
- XPO7 (exportin 7)
- ZMYM2 (zinc finger MYM-type containing 2)

Gene list: LJP009 PC3 24H-PF-3758309-10
